Organism: Homo sapiens
Source: Harmonizome dataset LINCS L1000 CMAP Chemical Perturbation Consensus Signatures
Set type: small molecule perturbation
Association: gene-small molecule associations by differential expression of gene following small molecule perturbation
Measurement: gene expression by L1000 assay

Increased expression (6):
- CX3CL1 (C-X3-C motif chemokine ligand 1)
- CLU (clusterin)
- MYLK3 (myosin light chain kinase 3)
- ZC2HC1C (zinc finger C2HC-type containing 1C)
- ELAPOR1 (endosome-lysosome associated apoptosis and autophagy regulator 1)
- TFAP2B (transcription factor AP-2 beta)

Decreased expression (51):
- RPS6 (ribosomal protein S6)
- RPL4 (ribosomal protein L4)
- RPL6 (ribosomal protein L6)
- RPL11 (ribosomal protein L11)
- RPL3 (ribosomal protein L3)
- RPL24 (ribosomal protein L24)
- RPL18 (ribosomal protein L18)
- RPL17 (ribosomal protein L17)
- RPS29 (ribosomal protein S29)
- RPS16 (ribosomal protein S16)
- RPL13 (ribosomal protein L13)
- RPL10A (ribosomal protein L10a)
- RPS8 (ribosomal protein S8)
- RPL22 (ribosomal protein L22)
- RPL5 (ribosomal protein L5)
- NACA (nascent polypeptide associated complex subunit alpha)
- RPL13A (ribosomal protein L13a)
- RPL14 (ribosomal protein L14)
- RPS7 (ribosomal protein S7)
- RPS3A (ribosomal protein S3A)
- RPL28 (ribosomal protein L28)
- RPS3 (ribosomal protein S3)
- RPLP2 (ribosomal protein lateral stalk subunit P2)
- RPL36AL (ribosomal protein L36a like)
- RPL29 (ribosomal protein L29)
- EEF1B2 (eukaryotic translation elongation factor 1 beta 2)
- RPL21 (ribosomal protein L21)
- RPL8 (ribosomal protein L8)
- RACK1 (receptor for activated C kinase 1)
- RPRM (reprimo, TP53 dependent G2 arrest mediator homolog)
- BTF3 (basic transcription factor 3)
- RPL35A (ribosomal protein L35a)
- UGT2B17 (UDP glucuronosyltransferase family 2 member B17)
- RPS5 (ribosomal protein S5)
- PABPC1 (poly(A) binding protein cytoplasmic 1)
- PTH1R (parathyroid hormone 1 receptor)
- CRYAA (crystallin alpha A)
- RPL38 (ribosomal protein L38)
- TRPV5 (transient receptor potential cation channel subfamily V member 5)
- EEF1A1 (eukaryotic translation elongation factor 1 alpha 1)
- DGCR11 (DiGeorge syndrome critical region gene 11)
- SLC13A3 (solute carrier family 13 member 3)
- MUC2 (mucin 2, oligomeric mucus/gel-forming)
- RPS27A (ribosomal protein S27a)
- SLC22A8 (solute carrier family 22 member 8)
- FMO1 (flavin containing dimethylaniline monoxygenase 1)
- RPS10 (ribosomal protein S10)
- RPS13 (ribosomal protein S13)
- RPS14 (ribosomal protein S14)
- RPS24 (ribosomal protein S24)
- SEPTIN11 (septin 11)

Set: BRD-K01798544
